Organism: Mus musculus
Source: Enrichr library TF-LOF Expression from GEO
Set type: genes differentially expressed after knockdown, knockout, mutation or overexpression of the named gene
Resource: http://www.ncbi.nlm.nih.gov/geo/

Up-regulated or higher (880):
Cd248, Scn2b, Alg12, Itsn2, Mroh2b, Hoxb6, Mapk12, Pdcd7, Emp2, Bace2, Prm1, Ankrd22, Hdlbp, Erbb2, Ceacam2, Mllt3, Lgi4, Per1, Ahsg, Chst14, Mast4, Trim27, Mterf2, Gemin5, C1qtnf2,
Spast, Sult1a1, Snx27, Tmem175, Msx2, Rdm1, Whrn, Lrrc2, Or52b2, Ercc1, Gm15328, Mtpn, Galnt10, Cpm, Bcl3, Or8d23, Cap1, Tbc1d10b, Kifap3, Marveld2, B4galnt3, Kpna6, Gpr173, Bdnf, Dnajb9,
Cenpt, Rab10os, Ldhal6b, Nutf2, Zfp280b, Pola2, Ipp, Zfp27, Gsta4, Kif26b, Cadm3, Or1e1b, Osbpl10, Slc24a3, Shc2, Gm4668, Lrrc47, Zbtb32, Rnf115, Rbm19, Pdss2, Lypla2, Igfbp6, Pctp, Dis3,
Nup85, Akr1b7, Enpp1, Sh3d19, Tnrc6b, Pgk1, Ada, Nqo1, Eif2ak3, Ephx2, Akr1b1, Apoa4, Zhx2, Crygc, Kctd5, Esyt1, Atg4a, Ebf2, Erlin2, Ndrg1, Col4a1, LOC433198, Keg1, Zfp157, Sack1b,
Tmem200a, Med12l, 1810062O18Rik, BC030476, Epha4, 4930478K11Rik, Net1, Nid2, Zfp146, Gstm1, Klhl8, A830018L16Rik, Adgrf2, Spink2, Cxadr, Or10d5, Pcdh7, Ccnq, Ccdc28a, Cdca8, Garnl3, Uqcc5, Tsen54, Terf1, Hsdl1,
Gcat, Dpep1, Mboat1, Deaf1, Mgst2, Fshr, Abtb3, Hdac1, Mtcp1, Macrod1, Smim48, Or52x1, Haghl, Cmtr2, Ep300, G6pdx, Pros1, Dpyd, Txnl4a, Or1j11, Celf3, Kng1, Scd3, Or2h2c, Mief1,
H2bc12, Agfg1, Sgta, Ces1c, Epb41l5, Ccn3, Plac8, Nwd1, L1cam, Ankrd39, 4933424G06Rik, Apob, Paip2b, Gas5, Mmp28, Gabarapl1, Ptger4, Col5a1, Nfe2l2, Marcks, Rragc, Mcee, Ncald, Adgb, Fdps,
Lhx6, Scara5, Mthfd1, Fer1l4, Hic2, Dnaja4, Slc38a1, Gpx2, Ftl2-ps, Pip5k1b, Dyrk1a, Hivep3, Gria3, Jund, Or4c11, Rpl34, Sbk1, Gprasp3, Raet1e, Or2z2, Ppp4r1l-ps, Apol6, Stn1, Yme1l1, Nxf2,
Dsc1, Rcn1, Ism1, Kcnk7, Ethe1, Crk, Tsc22d3, Trhde, A930016O22Rik, Ccl2, Asf1a, Tpd52l1, Gm11545, Grid2ip, Atg3, Artn, Nampt, Plekhf2, Glul, Itch, Ptgr1, Pmaip1, Htra1, Hsph1, Ifi209, Sowahb,
Hexim1, H60c, Slc35g1, Rprd1a, Rhd, Hand2, Spag9, Lrp12, Wdr45b, Spi1, Sharpin, Mff, Paqr7, Gnb1l, Zfp772, Slc25a31, Atp8b5, Ip6k2, Tomm40l, Mbd2, Ap1b1, Tsx, Or4a72, Otud4, Gpat4,
Oasl1, Pld1, Cltc, Vmn1r85, Srgap1, B3galnt1, Slc22a22, Or5p69, Arpin, Id2, Mboat2, Uox, Rplp0, Chmp7, Adam26a, Sorcs2, Chpt1, Grin2b, Acsm2, Kctd12b, Cntn6, Phf14, Sox5os3, Ces1g, Atp5mc2,
Slc35e1, Or6c216, Adamts2, Derl1, Trmt1, Kap, Glrx3, Mgst1, Or4c111, Fetub, Pakap, Mt2, 5830432E09Rik, Slc66a2, Alkbh7, Irx1, Sack1f, Ufd1, Cmss1, Cenpw, Kif14, Rnf19b, Thbs2, Gjb1, Tmem119,
Spag4, Mthfs, Tamalin, Pmpca, Dcaf12, Gipc2, Psca, Adamtsl3, Iglon5, Tnks2, Mrgprb2, Ttll5, Mvb12b, Zfp758, Hsp90aa1, T, Sptlc2, Gsr, Txn1, Mblac2, Tgfb1, 5730522E02Rik, Ptafr, Fra10ac1, Gpr179,
Auts2, Cfap57, Atp11a, Edn2, Zfp959, Ticam1, Ccdc38, Heatr5a, Pou3f3, Fcho1, Tigd5, Mylk4, Mterf4, 2310057M21Rik, Gm3086, Slc6a15, Parp10, Dcbld2, Vit, 2310047K21Rik, Lama4, Asb3, Pon3, Ints6, Wnt9a,
Rgs9, Ctnnb1, Txndc16, Sdc4, Mrps28, Pparg, Neurod6, Plekha2, Pigm, Depp1, Pola1, Lrmda, Cep170, Mlph, Cyp2f2, Itgav, Banp, Washc1, Hivep1, Tpm1, Tamm41, Dhrs7c, Cenpi, Ppp1r15b, Oscp1,
Brox, Kcnmb1, Zfp296, Nars1, Defb40, Dock10, Psip1, Cipc, Pik3r5, Cerk, Fabp6, Rras2, Ggt7, Lgr5, Rab15, Borcs7, Olfml2a, Ccdc91, Rbm45, Agbl3, Mir99ahg, Rbmx, Cenpc1, Zdhhc6, 9530049O05Rik,
1600025M17Rik, Tnfaip8l2, Lman2l, Cntfr, Cops4, Pdilt, Nosip, Gpr155, Blvrb, Tsc22d2, Esd, Pbx4, Or8g4, Nuak2, Dusp6, Naaa, Ptp4a3, Hbb-b1, Tmem53, Golga7, Col11a1, Akr1b10, Pbp2, 2210408F21Rik, Stk17b,
Coasy, Entpd3, Pgrmc1, Pkp3, Acat3, Tspan1, 4930518F22Rik, Alpk3, 5430430B14Rik, Ptpn5, Saraf, Cx3cl1, Rbm34, Sdf2l1, Capg, Ikbkg, Tm4sf20, 4930438A08Rik, Col6a1, Rasgef1a, Gpx1, Wnt2, Parm1, Phospho2, Allc,
Trp53inp2, Efhb, Zdhhc14, Aknad1, Arhgef26, Il7r, Akr1b8, Pgam1, BC046404, A030014E15Rik, Adra1d, Wfdc21, Adamtsl4, Hmgn5, Pfkfb3, Rc3h1, Anapc4, Haus1, Usp32, Zfp82, Cpa3, Tnxb, Cfap126, 3110021A11Rik, Mcl1,
Ndufa5, AIM1, Tnfaip8l3, 9530009G21Rik, A430057M04Rik, Stt3b, Tgif2, Ssc4d, Slc9b1, Cbr3, Fn1, Slc1a4, Folr2, Fbxl17, Xirp2, BC065403, Cnksr3, Grk5, Arhgap35, Rsph3a, Dact2, Abca8a, Slc25a45, Aldh3b3, Procr,
Adh5, Entpd5, Cks1b, Gclc, Tmem129, Aggf1, Zmym2, Apobr, Itgam, Creb3l3, Stmp1, Or52z1, Selenbp2, H2ac25, Smyd3, Dnajc17, Ddit3, Mlec, Acat2, Sucnr1, Tcf3, Xpo5, Sostdc1, Srxn1, Taf6,
Plekha8, Acad11, Spdef, Pigc, Bpifb9a, Alcam, Nkap, Rbp7, Oscar, Hdac2, Vta1, 6430571L13Rik, Zfp708, Cdca3, Sypl1, Mafg, Ncbp2as2, Cacnb2, Cdv3, Tmem243, Prune2, Mal, Or12e8, Rgmb, Gata1,
Tfap4, Hypk, Coa6, Fstl1, Bri3, Mrpl16, Setbp1, Cypt3, 9430098F02Rik, Rabif, Vmn1r188, Srcap, Pyy, D16Ertd472e, Cnga3, Arl6ip1, Mrfap1, Trim65, Dhx33, Kndc1, Sapcd2, Tirap, Mzt2, Padi4, Gnrhr,
Xrcc5, Baz1a, Abhd2, Kat2b, Adh7, Ppp2r5a, Slc25a40, Mob2, Znfx1, Il17re, Klrc3, Pabpc5, Wasf3, Lrguk, Acot13, 9530051E23Rik, Noct, St3gal1, Sh3rf3, 2310010J17Rik, Prkca, Ccnyl1, 1700037N05Rik, Castor2, Acot11,
Nelfa, Siah2, Otop3, AK010878, Serpina5, Arid4a, H6pd, Desi1, Slco4a1, Gsta1, G0s2, Maoa, Abi3bp, Rab6b, Rgs9bp, Snx19, Fam3b, S100a3, Ppp1r14c, Slc22a6, Tmem165, Gstp1, Abcc3, Or51ag1, Fam228b,
1700001K23Rik, Or6n2, Mdm2, Col6a3, Samtor, Gucy1b1, Nipbl, Eif3f, A730036I17Rik, Phlda3, Lonrf3, Rhpn1, Edf1, Nkx2-3, Prrc1, Sumf2, Chit1, Myh2, Tsn, Acadl, Rsrc2, Dlx3, Rab4a, Rapgef1, Tmem41b,
Aopep, Chd9, Rcor1, Efr3a, Ddc, Arih2, Slc16a8, Caskin1, Emb, Smpdl3b, Ube2h, Pgm5, Nfat5, Ackr1, Retsat, Mctp1, Dgkg, Atl2, Nol3, Ifnz, Baat, Map3k1, Galnt14, Slc9a7, Fbxl19,
Dcc, Slc36a3, Tex48, Tac4, Dusp16, Eml6, Ctu1, Dip2b, Trim31, Fzd7, Lrg1, Ftl1, Dock11, Pcdh18, Gnmt, Gpr68, Rilpl1, Rnase1, Selenbp1, Lypd1, Malt1, L2hgdh, Canx, Shprh, Zfp51,
Dpt, Gas6, Aldh3b2, Cox16, Dhx36, Mon2, Trim24, Pbx1, Pkig, Gpd1, Ppfibp2, Pdzrn4, Chordc1, Mios, Myoz2, Gpbp1l1, Ciapin1, Iffo1, Cdc25b, 1500011B03Rik, Zfhx4, Gpld1, Kif16b, Pcsk6, Cavin4,
Rasgrf1, Cyria, Rps21, Tcf20, Fbxw26, Brap, D830039M14Rik, Zfp983, Tnc, Hunk, Arhgdig, D630045J12Rik, Clec12a, Ets2, Timp4, LOC100503696, Pop1, Abcb6, Ric8a, Cyp2d10, Angptl1, Cebpd, Gatad2a, Klf2, Cog4,
Rpl3, Ptpn14, Tbr1, Slf2, Gstm2, B430305J03Rik, Dnajc12, Zfp236, Pcbd2, Plekhf1, Ptger3, E130202H07Rik, Tmem67, Pdk4, Olah, Rtn1, Klrb1b, Dpys, Kcne2, Nme4, Nes, Qser1, Zfp781b, Otulin, C2cd4c,
Dapp1, Thbs4, Hcfc2, Fam111a, Tdh, Btg1, LOC269472, Brinp3, Anapc13, Pigw, Prkcq, Bcl11a, Gstm3, Edc3, Atp6v1b2, Dnhd1, Epn2, Pold4, Rnf38, Rif1, CML3, Or4c31, Usp20, Xpo1, Clcc1,
Xylb, Nfyb, Pak3, Kdm7a, Kansl2, Cyp2b19, Pla2g15, Sypl2, Zcchc14, Cyb5b, Gm10404, Stx17, Sh3rf1, Kcns1, Alas2, Rhob, Aldoc, Mkrn3, Aldh1l1, Vmn1r198, Zwint, Lrp2, Or8b36, Rbm28, Slc37a1,
Tmem94, Zfp53, Adcy8, Trp63, Actg1, Aamdc, Rgl1, Ube4a, Arsj, C87436, Nup88, Akap6, Mt4, Or10k2, Gsta3, Orm1, Atl3, Slc15a4, Ccng2, Krt36, Caprin1, Spata9, Trem2, H2-Eb2, Ppia,
Or6b3, D030005H02Rik, Trim25, Samd8, Ofd1, Cd177, Or4c12b, Mb21d2, Ctxn3, Aebp2, Abcc4, Zfp704, Cntn4, Plat, Tkt, Thnsl1, Fut2, Sult2a8, Sfxn5, Hmbox1, Ybx2, Prdm8, Adipor1, Taf5l, Vmn1r148,
Sort1, Vegfc, Fdxacb1, Fhit

Set: nfe2l2 23639809 whole esophagus lof mouse gpl7202 gse39629
Study: GSE39629
